Gene list: CPC006 SW480 6H-arachidonyl trifluoro-methyl ketone-80.0
Species: Homo sapiens
Database: Enrichr library LINCS L1000 Chem Pert
Set type: genes differentially expressed after treatment with a drug or compound
Resource: https://clue.io/

Up-regulated or higher (72):
- ADH5 (alcohol dehydrogenase 5 (class III), chi polypeptide)
- AMT (aminomethyltransferase)
- AMZ2 (archaelysin family metallopeptidase 2)
- ANKRD12 (ankyrin repeat domain 12)
- ANKRD36BP2 (ankyrin repeat domain 36B pseudogene 2)
- APEH (acylaminoacyl-peptide hydrolase)
- ARID4B (AT-rich interaction domain 4B)
- ASPH (aspartate beta-hydroxylase)
- ATP2B2 (ATPase plasma membrane Ca2+ transporting 2)
- C11orf71 (chromosome 11 open reading frame 71)
- C5 (complement C5)
- CALM3 (calmodulin 3)
- CAPN10 (calpain 10)
- CCDC59 (coiled-coil domain containing 59)
- CCL25 (C-C motif chemokine ligand 25)
- CD44 (CD44 molecule (IN blood group))
- CD58 (CD58 molecule)
- CD69 (CD69 molecule)
- CD81 (CD81 molecule)
- CDH3 (cadherin 3)
- CDK13 (cyclin dependent kinase 13)
- CDV3 (CDV3 homolog)
- CHD8 (chromodomain helicase DNA binding protein 8)
- CHN1 (chimerin 1)
- CIZ1 (CDKN1A interacting zinc finger protein 1)
- CLN3 (CLN3 lysosomal/endosomal transmembrane protein, battenin)
- CLTA (clathrin light chain A)
- CLU (clusterin)
- CORO1A (coronin 1A)
- CRYGA (crystallin gamma A)
- CRYGB (crystallin gamma B)
- CRYGC (crystallin gamma C)
- CXCL10 (C-X-C motif chemokine ligand 10)
- CYLD (CYLD lysine 63 deubiquitinase)
- DICER1 (dicer 1, ribonuclease III)
- DNTTIP2 (deoxynucleotidyltransferase terminal interacting protein 2)
- DSG2 (desmoglein 2)
- ENSA (endosulfine alpha)
- EP300 (EP300 lysine acetyltransferase)
- EPS8 (EGFR pathway substrate 8, signaling adaptor)
- ERG (ETS transcription factor ERG)
- FBXL12 (F-box and leucine rich repeat protein 12)
- FN1 (fibronectin 1)
- FOXM1 (forkhead box M1)
- FRZB (frizzled related protein)
- GRK6 (G protein-coupled receptor kinase 6)
- HNF4G (hepatocyte nuclear factor 4 gamma)
- HSP90B1 (heat shock protein 90 beta family member 1)
- ITGB3 (integrin subunit beta 3)
- LAP3 (leucine aminopeptidase 3)
- MAIP1 (matrix AAA peptidase interacting protein 1)
- MAU2 (MAU2 sister chromatid cohesion factor)
- MELK (maternal embryonic leucine zipper kinase)
- NEK3 (NIMA related kinase 3)
- NOLC1 (nucleolar and coiled-body phosphoprotein 1)
- NPBWR2 (neuropeptides B and W receptor 2)
- NR2F6 (nuclear receptor subfamily 2 group F member 6)
- PHGDH (phosphoglycerate dehydrogenase)
- PLXNA1 (plexin A1)
- PMP22 (peripheral myelin protein 22)
- PNLIPRP2 (pancreatic lipase related protein 2 (gene/pseudogene))
- POU5F1P4 (POU class 5 homeobox 1 pseudogene 4)
- PRCP (prolylcarboxypeptidase)
- PTK2B (protein tyrosine kinase 2 beta)
- RFC2 (replication factor C subunit 2)
- SSBP2 (single stranded DNA binding protein 2)
- ST3GAL6 (ST3 beta-galactoside alpha-2,3-sialyltransferase 6)
- STX1A (syntaxin 1A)
- TERF2IP (TERF2 interacting protein)
- UBQLN2 (ubiquilin 2)
- UTP14A (UTP14A small subunit processome component)
- ZNF586 (zinc finger protein 586)

Down-regulated or lower (60):
MTCL1 LMF2 TM6SF1 AMN NPM1 EIF5A PSMD10 LMAN1L ATF5 DUSP4 NSUN5 BCKDHB GFAP PFKL P2RY2 CD164 CAST CCNB1 CUL9 PIN1P1 IL1R1 ALPL NTRK2 IL13RA1 ARHGEF7
CTSE ACAA2 CCDC33 NAV2 GATA2 COPS8 ARID3B PRPF18 LEPR VCAN NIPSNAP1 CAPG ARSD DTX2 ASMT ITIH4 FPGS PPP1R7 ENDOU CCDC40 IER3 CIRBP CD207 KCNK7 SPAG7
GOLPH3 ABCA6 ALG12 HSPA13 KCNF1 EPB41L1 EPHX2 DLEC1 NMT1 PRSS22
